pseudopelletierine-7184
Homo sapiens, Harmonizome dataset CMAP Signatures of Differentially Expressed Genes for Small Molecules

Set type: small molecule perturbation
Association: gene-small molecule associations by differential expression of gene following small molecule perturbation
Measurement: gene expression by microarray

Increased expression (100):
- ACTR8 (actin related protein 8)
- AKR1C2 (aldo-keto reductase family 1 member C2)
- ARHGAP35 (Rho GTPase activating protein 35)
- ARNT (aryl hydrocarbon receptor nuclear translocator)
- BAIAP3 (BAI1 associated protein 3)
- BCL7A (BAF chromatin remodeling complex subunit BCL7A)
- BHLHE41 (basic helix-loop-helix family member e41)
- BLVRA (biliverdin reductase A)
- BTBD7 (BTB domain containing 7)
- CACNA2D2 (calcium voltage-gated channel auxiliary subunit alpha2delta 2)
- CACYBP (calcyclin binding protein)
- CCNO (cyclin O)
- CD52 (CD52 molecule)
- CFHR4 (complement factor H related 4)
- CLDN15 (claudin 15)
- COL14A1 (collagen type XIV alpha 1 chain)
- CPD (carboxypeptidase D)
- CUL4B (cullin 4B)
- CYLD (CYLD lysine 63 deubiquitinase)
- DLC1 (DLC1 Rho GTPase activating protein)
- DSC2 (desmocollin 2)
- EIF1AY (eukaryotic translation initiation factor 1A Y-linked)
- EMC1 (ER membrane protein complex subunit 1)
- EXTL3 (exostosin like glycosyltransferase 3)
- FGD1 (FYVE, RhoGEF and PH domain containing 1)
- FHL1 (four and a half LIM domains 1)
- FLRT3 (fibronectin leucine rich transmembrane protein 3)
- GABRR2 (gamma-aminobutyric acid type A receptor subunit rho2)
- GIT2 (GIT ArfGAP 2)
- GJA8 (gap junction protein alpha 8)
- GJA9 (gap junction protein alpha 9)
- GK (glycerol kinase)
- GMEB1 (glucocorticoid modulatory element binding protein 1)
- GNL3LP1 (G protein nucleolar 3 like pseudogene 1)
- GTF3C2 (general transcription factor IIIC subunit 2)
- GYG2 (glycogenin 2)
- H2BC14 (H2B clustered histone 14)
- HFE (homeostatic iron regulator)
- HMGCS1 (3-hydroxy-3-methylglutaryl-CoA synthase 1)
- HMOX1 (heme oxygenase 1)
- HSPG2 (heparan sulfate proteoglycan 2)
- IGFBP3 (insulin like growth factor binding protein 3)
- IL12B (interleukin 12B)
- INPP4A (inositol polyphosphate-4-phosphatase type I A)
- ITPR1 (inositol 1,4,5-trisphosphate receptor type 1)
- KRT19P2 (keratin 19 pseudogene 2)
- LMNB1 (lamin B1)
- LYPD1 (LY6/PLAUR domain containing 1)
- MAPK8IP3 (mitogen-activated protein kinase 8 interacting protein 3)
- MBD3 (methyl-CpG binding domain protein 3)
- MFSD11 (major facilitator superfamily domain containing 11)
- MRTFA (myocardin related transcription factor A)
- MUC6 (mucin 6, oligomeric mucus/gel-forming (gene/pseudogene))
- MVD (mevalonate diphosphate decarboxylase)
- NCOA2 (nuclear receptor coactivator 2)
- NEDD9 (neural precursor cell expressed, developmentally down-regulated 9)
- NF2 (NF2, moesin-ezrin-radixin like (MERLIN) tumor suppressor)
- NUPR1 (nuclear protein 1, transcriptional regulator)
- OSMR (oncostatin M receptor)
- PDE4DIP (phosphodiesterase 4D interacting protein)
- PDLIM5 (PDZ and LIM domain 5)
- PIBF1 (progesterone immunomodulatory binding factor 1)
- PKN2 (protein kinase N2)
- POFUT1 (protein O-fucosyltransferase 1)
- PPP1R10 (protein phosphatase 1 regulatory subunit 10)
- PRR5 (proline rich 5)
- PTN (pleiotrophin)
- PTPN11 (protein tyrosine phosphatase non-receptor type 11)
- RAB28 (RAB28, member RAS oncogene family)
- RCAN1 (regulator of calcineurin 1)
- RER1 (retention in endoplasmic reticulum sorting receptor 1)
- RGS2 (regulator of G protein signaling 2)
- RIGI (RNA sensor RIG-I)
- RNASEH2B (ribonuclease H2 subunit B)
- RNF19A (ring finger protein 19A, RBR E3 ubiquitin protein ligase)
- RNGTT (RNA guanylyltransferase and 5'-phosphatase)
- SDHB (succinate dehydrogenase complex iron sulfur subunit B)
- SEMA3B (semaphorin 3B)
- SEMA4D (semaphorin 4D)
- SLC7A8 (solute carrier family 7 member 8)
- SNCA (synuclein alpha)
- SOCS2 (suppressor of cytokine signaling 2)
- SOS1 (SOS Ras/Rac guanine nucleotide exchange factor 1)
- SOX12 (SRY-box transcription factor 12)
- SP100 (SP100 nuclear body protein)
- SPTAN1 (spectrin alpha, non-erythrocytic 1)
- SRI (sorcin)
- SSX3 (SSX family member 3)
- STRA6 (signaling receptor and transporter of retinol STRA6)
- THBD (thrombomodulin)
- TMEM45A (transmembrane protein 45A)
- TMEM63A (transmembrane protein 63A)
- TMEM70 (transmembrane protein 70)
- TNFRSF10B (TNF receptor superfamily member 10b)
- TRAF3 (TNF receptor associated factor 3)
- TREX1 (three prime repair exonuclease 1)
- UTP18 (UTP18 small subunit processome component)
- ZNF44 (zinc finger protein 44)
- ZNF440 (zinc finger protein 440)
- ZNF669 (zinc finger protein 669)

Decreased expression (98):
ALG12 ANKEF1 ANKRD36 ARHGAP45 B4GALNT1 BAGE BCORL1 C14orf132 C5 CCDC92 CDC42BPB CDK9 CDKN2AIP CHMP6 CHST12 CIC CLASRP CNGB3 CNPY3 EEF1AKMT3 EPHA2 EYA2 FAAP100 FBXO46 FBXW7
FGGY FOSL1 GATB GPRC5C GUSBP3 H2BC10 HSD17B8 IPPK LGALS3BP MAP9 MAPKBP1 MAST3 MFHAS1 MID1IP1 MINDY3 MISP MITF MOGS MRNIP NCSTN NES NR1D2 NUBP2 NUP62CL PAQR6
PARP16 PC PIN1 PJA1 PKD2 PUS7L RAB5B RBL1 RHBDF2 RIBC2 RIPK4 RIPPLY3 RNF111 SCAMP4 SCHIP1 SEC61A2 SEZ6L2 SLC26A6 SLC31A2 SMPD2 SNHG3 SPRING1 STAG3 SUPT3H SUZ12P1
TBX19 TGFBRAP1 TLN1 TM7SF3 TNS2 TOP6BL TPST2 TRAIP TRAPPC2 TUBGCP5 UAP1L1 UBE2O UBQLN4 VAV1 ZBED1 ZDHHC18 ZFHX3 ZNF180 ZNF205 ZNF248 ZNF574 ZNF672 ZNF787
